Organism: Homo sapiens
Source: Enrichr library LINCS L1000 Chem Pert
Set type: genes differentially expressed after treatment with a drug or compound
Resource: https://clue.io/

Up-regulated or higher (106):
- A4GALT (alpha 1,4-galactosyltransferase (P1PK blood group))
- ABCC5 (ATP binding cassette subfamily C member 5)
- AFF1 (ALF transcription elongation factor 1)
- AGR2 (anterior gradient 2, protein disulphide isomerase family member)
- ALOX5AP (arachidonate 5-lipoxygenase activating protein)
- ALPK3 (alpha kinase 3)
- APOE (apolipoprotein E)
- APOOL (apolipoprotein O like)
- ARHGAP26 (Rho GTPase activating protein 26)
- ASAP2 (ArfGAP with SH3 domain, ankyrin repeat and PH domain 2)
- ATP2A3 (ATPase sarcoplasmic/endoplasmic reticulum Ca2+ transporting 3)
- BEX4 (brain expressed X-linked 4)
- BTD (biotinidase)
- BTN3A2 (butyrophilin subfamily 3 member A2)
- C6orf15 (chromosome 6 open reading frame 15)
- CAST (calpastatin)
- CCKBR (cholecystokinin B receptor)
- CD80 (CD80 molecule)
- CDKL3 (cyclin dependent kinase like 3)
- CDO1 (cysteine dioxygenase type 1)
- CHD4 (chromodomain helicase DNA binding protein 4)
- CILP (cartilage intermediate layer protein)
- CLN8 (CLN8 transmembrane ER and ERGIC protein)
- COL1A2 (collagen type I alpha 2 chain)
- COL4A3 (collagen type IV alpha 3 chain)
- CPD (carboxypeptidase D)
- CRCT1 (cysteine rich C-terminal 1)
- CSF3R (colony stimulating factor 3 receptor)
- CTSE (cathepsin E)
- CXCR4 (C-X-C motif chemokine receptor 4)
- CYP2R1 (cytochrome P450 family 2 subfamily R member 1)
- DDX28 (DEAD-box helicase 28)
- DR1 (down-regulator of transcription 1)
- DTNA (dystrobrevin alpha)
- DUT (deoxyuridine triphosphatase)
- DYNC1LI2 (dynein cytoplasmic 1 light intermediate chain 2)
- EP300 (EP300 lysine acetyltransferase)
- FBXO9 (F-box protein 9)
- GAPDH (glyceraldehyde-3-phosphate dehydrogenase)
- GGCX (gamma-glutamyl carboxylase)
- GJB3 (gap junction protein beta 3)
- GNA15 (G protein subunit alpha 15)
- H2BC8 (H2B clustered histone 8)
- HAVCR1 (hepatitis A virus cellular receptor 1)
- HBB (hemoglobin subunit beta)
- HNRNPA3 (heterogeneous nuclear ribonucleoprotein A3)
- HTR5A (5-hydroxytryptamine receptor 5A)
- HUNK (hormonally up-regulated Neu-associated kinase)
- HUS1 (HUS1 checkpoint clamp component)
- IGHM (immunoglobulin heavy constant mu)
- IL17RC (interleukin 17 receptor C)
- INF2 (inverted formin 2)
- ISYNA1 (inositol-3-phosphate synthase 1)
- ITCH (itchy E3 ubiquitin protein ligase)
- JUN (Jun proto-oncogene, AP-1 transcription factor subunit)
- KAT7 (lysine acetyltransferase 7)
- KCNJ12 (potassium inwardly rectifying channel subfamily J member 12)
- KCNK5 (potassium two pore domain channel subfamily K member 5)
- KCNMA1 (potassium calcium-activated channel subfamily M alpha 1)
- KDM5B (lysine demethylase 5B)
- KHDRBS3 (KH RNA binding domain containing, signal transduction associated 3)
- KRT31 (keratin 31)
- L1CAM (L1 cell adhesion molecule)
- LAMP2 (lysosome associated membrane protein 2)
- LRPAP1 (LDL receptor related protein associated protein 1)
- MAP7D1 (MAP7 domain containing 1)
- MEAK7 (MTOR associated protein MEAK7)
- MOG (myelin oligodendrocyte glycoprotein)
- MTCL1 (microtubule crosslinking factor 1)
- NOX4 (NADPH oxidase 4)
- NPAS2 (neuronal PAS domain protein 2)
- NPRL3 (NPR3 like, GATOR1 complex subunit)
- NRIP1 (nuclear receptor interacting protein 1)
- NSUN6 (NOP2/Sun RNA methyltransferase 6)
- OR10J1 (olfactory receptor family 10 subfamily J member 1)
- P2RY13 (purinergic receptor P2Y13)
- PHGDH (phosphoglycerate dehydrogenase)
- PIGF (phosphatidylinositol glycan anchor biosynthesis class F)
- PLK1 (polo like kinase 1)
- PPIE (peptidylprolyl isomerase E)
- PPP1R14B (protein phosphatase 1 regulatory inhibitor subunit 14B)
- PRNP (prion protein (Kanno blood group))
- PSRC1 (proline and serine rich coiled-coil 1)
- PTCD1 (pentatricopeptide repeat domain 1)
- PTK2B (protein tyrosine kinase 2 beta)
- PTMA (prothymosin alpha)
- QKI (QKI, KH domain containing RNA binding)
- RALA (RAS like proto-oncogene A)
- RTN3 (reticulon 3)
- SCYL3 (SCY1 like pseudokinase 3)
- SIGLEC8 (sialic acid binding Ig like lectin 8)
- SLC26A1 (solute carrier family 26 member 1)
- SPICE1 (spindle and centriole associated protein 1)
- TANC2 (tetratricopeptide repeat, ankyrin repeat and coiled-coil containing 2)
- TBC1D1 (TBC1 domain family member 1)
- TBC1D9B (TBC1 domain family member 9B)
- TBX10 (T-box transcription factor 10)
- TICAM1 (TIR domain containing adaptor molecule 1)
- TM4SF1 (transmembrane 4 L six family member 1)
- UBR7 (ubiquitin protein ligase E3 component n-recognin 7)
- ULK2 (unc-51 like autophagy activating kinase 2)
- USB1 (U6 snRNA biogenesis phosphodiesterase 1)
- VPS26C (VPS26 endosomal protein sorting factor C)
- ZKSCAN5 (zinc finger with KRAB and SCAN domains 5)
- ZNF329 (zinc finger protein 329)
- ZWINT (ZW10 interacting kinetochore protein)

Down-regulated or lower (58):
- ADAM10 (ADAM metallopeptidase domain 10)
- ADGRE5 (adhesion G protein-coupled receptor E5)
- AGL (amylo-alpha-1,6-glucosidase and 4-alpha-glucanotransferase)
- ANXA11 (annexin A11)
- AP3S2 (adaptor related protein complex 3 subunit sigma 2)
- APOC4 (apolipoprotein C4)
- ARHGAP25 (Rho GTPase activating protein 25)
- ARPP19 (cAMP regulated phosphoprotein 19)
- ASGR2 (asialoglycoprotein receptor 2)
- ATXN7L1 (ataxin 7 like 1)
- BBX (BBX high mobility group box domain containing)
- BIN1 (bridging integrator 1)
- BMP1 (bone morphogenetic protein 1)
- BRCA2 (BRCA2 DNA repair associated)
- CAMLG (calcium modulating ligand)
- CD3E (CD3 epsilon subunit of T-cell receptor complex)
- CD40 (CD40 molecule)
- CDC45 (cell division cycle 45)
- CDH2 (cadherin 2)
- CEP83 (centrosomal protein 83)
- CLCN7 (Cl-/H+ antiporter 7)
- CLU (clusterin)
- CORIN (corin, serine peptidase)
- CPNE6 (copine 6)
- CRISP1 (cysteine rich secretory protein 1)
- CSNK1A1 (casein kinase 1 alpha 1)
- DCTN1 (dynactin subunit 1)
- DHRS2 (dehydrogenase/reductase 2)
- DKC1 (dyskerin pseudouridine synthase 1)
- DNAJC22 (DnaJ heat shock protein family (Hsp40) member C22)
- DPT (dermatopontin)
- DSG2 (desmoglein 2)
- EAF2 (ELL associated factor 2)
- EEF1D (eukaryotic translation elongation factor 1 delta)
- EFNB2 (ephrin B2)
- EIF4E2 (eukaryotic translation initiation factor 4E family member 2)
- EIF4EBP2 (eukaryotic translation initiation factor 4E binding protein 2)
- EPHA3 (EPH receptor A3)
- FKBP4 (FKBP prolyl isomerase 4)
- GGA1 (golgi associated, gamma adaptin ear containing, ARF binding protein 1)
- GNA11 (G protein subunit alpha 11)
- GOLPH3L (golgi phosphoprotein 3 like)
- GTF2H4 (general transcription factor IIH subunit 4)
- HCG4 (HLA complex group 4)
- HGFAC (HGF activator)
- ICA1 (islet cell autoantigen 1)
- ID2 (inhibitor of DNA binding 2)
- MROH9 (maestro heat like repeat family member 9)
- NCK1 (NCK adaptor protein 1)
- NGRN (neugrin, neurite outgrowth associated)
- OGFOD3 (2-oxoglutarate and iron dependent oxygenase domain containing 3)
- PLSCR1 (phospholipid scramblase 1)
- RXYLT1 (ribitol xylosyltransferase 1)
- STK10 (serine/threonine kinase 10)
- TPM1 (tropomyosin 1)
- TRAPPC3 (trafficking protein particle complex subunit 3)
- ZMIZ1 (zinc finger MIZ-type containing 1)
- ZMYM2 (zinc finger MYM-type containing 2)

Gene list: CPC006 RKO 6H-l-sulforophane-10.0
